CPSF1
Homo sapiens, Harmonizome dataset CM4AI KOLF21J CRISPRi Gene Perturbation Atlas

cleavage and polyadenylation specific factor 1, 160kDa. Cleavage and polyadenylation specificity factor (CPSF) is a multisubunit complex that plays a central role in 3-prime processing of pre-mRNAs. CPSF recognizes the AAUAAA signal in the pre-mRNA and interacts with other proteins to facilitate both RNA cleavage and poly(A) synthesis. CPSF1 is the largest subunit of the CPSF complex (Murthy and Manley, 1995 [PubMed 7590244]).[supplied by OMIM, Mar 2008] (NCBI Entrez Gene Database, 29894)

Set type: gene perturbation
Association: gene-gene perturbation associations by differential expression of gene A following perturbation of gene B
Measurement: gene expression by RNA-seq

Increased expression (66):
ZFP1, CALCR, RABGGTA, RAC2, PLAC8, ARRDC3, PITPNM1, TOGARAM2, GFRA3, PSTK, CNTNAP3B, LAMA3, ZNF468, IRAK4, TAFA1, BICC1, PPP1R18, ZBTB42, INTU, NPR1, SIX5, TMEM121B, SP110, TBC1D30, DOK1,
CDKL2, C3, CD44, CFAP73, MLLT6, SPSB2, CES2, ACCS, DCDC1, C4orf36, ELP2, TMEM109, FRRS1L, RIN2, ZFAND2B, PHYHIP, RPL3, NCDN, UPF2, SCARF1, APOH, ADAM12, SLC5A10, GMNC, LGALS3,
VEGFC, VPS37D, SLC27A5, ZKSCAN2, LY75, TM2D1, DBF4B, DUSP23, ERH, EPHX3, RPS18, HTATSF1, PEX3, SKAP2, HM13, TCP1

Decreased expression (84):
- NQO1 (NAD(P)H quinone dehydrogenase 1)
- RAB9A (RAB9A, member RAS oncogene family)
- SPAG5 (sperm associated antigen 5)
- TCP10L (t-complex 10 like)
- RRN3 (RNA polymerase I transcription factor RRN3)
- ANTKMT (adenine nucleotide translocase lysine methyltransferase)
- SLC16A9 (solute carrier family 16 member 9)
- FMNL3 (formin like 3)
- AUNIP (aurora kinase A and ninein interacting protein)
- MTHFS (methenyltetrahydrofolate synthetase)
- STARD13 (StAR related lipid transfer domain containing 13)
- KANTR (KANTR integral membrane protein)
- ESR2 (estrogen receptor 2)
- ZSCAN32 (zinc finger and SCAN domain containing 32)
- RIMS1 (regulating synaptic membrane exocytosis 1)
- SLC39A3 (solute carrier family 39 member 3)
- C17orf67 (chromosome 17 open reading frame 67)
- PNMA1 (PNMA family member 1)
- RNH1 (ribonuclease/angiogenin inhibitor 1)
- GLRA2 (glycine receptor alpha 2)
- SPTBN2 (spectrin beta, non-erythrocytic 2)
- CEMIP (cell migration inducing hyaluronidase 1)
- MAPKAPK3 (MAPK activated protein kinase 3)
- MYH14 (myosin heavy chain 14)
- AKAP8 (A-kinase anchoring protein 8)
- TNNI3 (troponin I3, cardiac type)
- DET1 (DET1 partner of COP1 E3 ubiquitin ligase)
- NEXMIF (neurite extension and migration factor)
- UBXN8 (UBX domain protein 8)
- FSAF1 (40S small subunit processome assembly factor 1)
- ATXN7L3 (ataxin 7 like 3)
- PNPLA4 (patatin like domain 4, phospholipase and triacylglycerol lipase)
- ATP13A2 (ATPase cation transporting 13A2)
- TRIM61 (tripartite motif containing 61)
- ZDHHC11 (zDHHC palmitoyltransferase 11)
- PRTFDC1 (phosphoribosyl transferase domain containing 1)
- MMGT1 (membrane magnesium transporter 1)
- MEX3D (mex-3 RNA binding family member D)
- TBL1XR1 (TBL1X/Y related 1)
- CENPB (centromere protein B)
- CCDC85A (coiled-coil domain containing 85A)
- EML4 (EMAP like 4)
- GCNT4 (glucosaminyl (N-acetyl) transferase 4)
- CORO2B (coronin 2B)
- ASAP1 (ArfGAP with SH3 domain, ankyrin repeat and PH domain 1)
- COMT (catechol-O-methyltransferase)
- EGLN2 (egl-9 family hypoxia inducible factor 2)
- UCHL1 (ubiquitin C-terminal hydrolase L1)
- TRAK1 (trafficking kinesin protein 1)
- ZNF266 (zinc finger protein 266)
- KCTD10 (potassium channel tetramerization domain containing 10)
- SMIM13 (small integral membrane protein 13)
- TOB2 (transducer of ERBB2, 2)
- SCN5A (sodium voltage-gated channel alpha subunit 5)
- RNF170 (ring finger protein 170)
- RASA3 (RAS p21 protein activator 3)
- RRP8 (ribosomal RNA processing 8)
- FBXL15 (F-box and leucine rich repeat protein 15)
- TNIP1 (TNFAIP3 interacting protein 1)
- NCAM1 (neural cell adhesion molecule 1)
- MRPL17 (mitochondrial ribosomal protein L17)
- POLRMT (RNA polymerase mitochondrial)
- TADA2A (transcriptional adaptor 2A)
- PTP4A3 (protein tyrosine phosphatase 4A3)
- AADAT (aminoadipate aminotransferase)
- MAP2K5-DT (MAP2K5 divergent transcript)
- TMEM9B (TMEM9 domain family member B)
- TNFRSF8 (TNF receptor superfamily member 8)
- DRAXIN (dorsal inhibitory axon guidance protein)
- SMIM3 (small integral membrane protein 3)
- PSEN2 (presenilin 2)
- PAPLN (papilin, proteoglycan like sulfated glycoprotein)
- FBXO41 (F-box protein 41)
- NCAM2 (neural cell adhesion molecule 2)
- PCOLCE2 (procollagen C-endopeptidase enhancer 2)
- TACC2 (transforming acidic coiled-coil containing protein 2)
- ZMYND8 (zinc finger MYND-type containing 8)
- SLC35D4 (solute carrier family 35 member D4)
- PPP1R15A (protein phosphatase 1 regulatory subunit 15A)
- PALB2 (partner and localizer of BRCA2)
- IPMK (inositol polyphosphate multikinase)
- COX5B (cytochrome c oxidase subunit 5B)
- ZNF883 (zinc finger protein 883)
- RAB21 (RAB21, member RAS oncogene family)
